Organism: Homo sapiens
Source: Enrichr library LINCS L1000 Chem Pert
Set type: genes differentially expressed after treatment with a drug or compound
Resource: https://clue.io/

Up-regulated or higher (155):
AGFG2 CDC5L TBC1D1 CTNNAL1 CAPG IFNA2 MPC2 ANP32A ASB4 POLE2 RFX1 CCPG1 NBR1 CROCC DLEC1 SPEN MAIP1 NUDT21 MAPK11 RPA1 PTMA FRZB CCDC51 TFCP2 MAP2K5
CORIN SNX11 RERE GUF1 AKAP9 DCUN1D4 ITGA7 NR0B2 MEIS3P1 SPINK2 RER1 BUB1 MAP2K2 FLNA OSM BTF3P11 CYP51A1 VEGFA PLCE1 AFG3L2 TMEM132A CDHR1 KCNJ12 PRPH DNMT3L
NCR3 TM4SF4 KCTD12 TKFC GNAZ RETSAT C5 GNL3L NSUN6 ETF1 CPED1 HNRNPH2 EIF3A NR0B1 PAX4 PDGFRL ADAMTS8 KLHL35 IGLL1 STXBP2 GABBR2 FBLN2 FBN1 KRT4 NOL3
FAM131B EPOR ERLIN1 COL4A6 FOXJ3 RBM15B PAX8 AKR1C2 MLEC CDKN2D PRKAG2 MTMR7 CTRB2 PSG1 CYP2R1 AACS CTBP2 CLCNKB NUDT9 TBXA2R ENTREP3 CFP CD163 SLC27A3 GCFC2
FBXL15 ESR1 PCDH1 FAM110D ELAC2 AOX1 APBA1 MSX1 DSE GSTT1 CBLL1 TNFRSF11B TNK2 ITGA2B CHRM3 HLA-B RRP8 KLHL9 SLC14A2 ALG8 RBPMS FLT1 WNT7A KLHL21 LMO4
NPEPL1 NRXN2 BRD3OS ZNF324 HEXIM1 ASRGL1 NPPB HMGCR CFLAR RPS5 SPATA6 ITPK1 CTF1 KLHL22 ERG DDT MAGOHB AKAP13 DMWD DTX3 RREB1 COLEC10 ENDOU DDX31 APOOL
XK CCL25 ABRAXAS2 OR1D2 ADH5

Down-regulated or lower (178):
ABCC3, ABCE1, ACKR4, ACTR5, ACVRL1, ADAR, ADARB1, ADCK2, ADCY2, ADGRB3, AJAP1, AKR1C1, AKR7A2, AKT1, ALDH18A1, ALDH6A1, ALPL, AMACR, AP1S1, APOE, APRT, ARHGAP25, ARHGAP33, ARHGAP35, ARID1A,
ASPH, ATP5MJ, ATP6V0A2, ATP8B2, ATP8B4, ATP9A, B3GAT3, BCL7A, BHLHE40, BLCAP, BMP5, C1orf21, CA12, CA4, CACTIN, CALM3, CALR, CALU, CANX, CAPN3, CAPNS1, CAPRIN1, CAPRIN2, CASP7, CBFA2T2,
CCL8, CD27, CD6, CDC14B, CDC16, CDC25A, CDK16, CDKL3, CDKN2D, CDSN, CEBPE, CENPC, CENPN, CEP68, CGREF1, CHKA, CHRDL1, CIAO3, CIB2, CLCA2, CLTCL1, CNPY2, CNTNAP1, COL10A1, COL16A1,
CPNE1, CPNE6, CRISP3, CRK, CRYBB1, CSGALNACT2, CSPG4, CSPG5, CYP1A1, DAG1, DCUN1D4, DENR, DEPDC5, DHRS2, DLG1, DMC1, DNAJC1, DNAJC9, DOT1L, DPT, DTNB, ECPAS, EEA1, EED, EFCAB11,
EML3, ENSA, EPAS1, EPX, ESRRA, ESYT1, ETAA1, FAM149B1, FAM182B, FBLN1, FGA, FGFR1, FLJ11292, FRMPD4, G3BP1, GABRR2, GAPDH, GAPVD1, GATA2, GBE1, GFPT1, GHRHR, GNB5, GNS, GPRASP3,
H4C4, HBB, HDAC6, HFE, HNRNPL, HNRNPM, HSPB1, ICMT, IDH2, IGF1R, IL4R, ILK, KCNA6, KIAA0319L, KIF1C, KIF20B, KIFBP, LBR, LINC00574, MCM3, MCTP1, MEST, MIA2, MTFR1, MYL9,
NAV2, NAXD, NET1, NGRN, NPR2, NTRK2, NUCB1, PNLIPRP2, POP4, PPP1R13B, PSIP1, PTK2, PUF60, QKI, RAB27A, RPL39L, SBSPON, SCAND1, SLC1A1, SLC25A16, SPAG7, SPP1, STAMBP, STAT5B, TIMP3,
TSEN2, YME1L1, ZNF79

Set: CPC016 NPC 24H-brefeldin a-10.0
